Set: OTS514_MIA PaCa-2
Species: Homo sapiens
Database: Harmonizome dataset Tahoe Therapeutics Tahoe 100M Perturbation Atlas
Description: OTS514 perturbation in MIA PaCa-2 cell line (Tahoe Therapeutics)
Set type: drug perturbation
Association: gene-drug perturbation associations by differential expression of gene following drug perturbation
Measurement: gene expression by RNA-seq

Increased expression (100):
GAPDH, CAPRIN2, EEF1G, P4HB, HMGA1, WWTR1, NFAT5, EEF2, FTH1, MT1E, SCD, GPRC5A, TM4SF1, CCNL1, SLC38A2, SLC4A7, RPS6, TTC3, PABPC1, NPAS2, TMEM41B, PHLDA1, CAPN2, CALU, GPAT3,
MT2A, PODXL, RABGEF1, SEC24A, RPL37A, MT1X, MYC, PTPN12, TXNRD1, PXDN, PTP4A2, ATP2B4, EGR1, ENO2, USP12, RPL23, ITPR3, HSPA8, RTN4, SEC31A, COPA, RPL27, TXNIP, TUBB6, PLOD1,
KMT2E, CALR, ARHGAP5, HSP90AA1, ESYT2, RPL37, PDIA3, NIBAN2, RAPH1, ANGPTL4, RPS12, RAI1, UAP1, RPL9, LOXL2, HERPUD1, OGT, TNFRSF6B, LDHA, RNASEH2A, TGM2, HIVEP2, WARS1, ARHGEF2, RPS25,
RPL35A, TPT1, HERC4, FOSL1, RPL4, KPNA4, RPL36, RPS13, RPL30, SFTPA2, BCAR3, PRKAG2, CAMTA1, SEC61A1, RPL36A, TNFRSF10B, CD68, PGM3, IGF2BP3, TENT4A, RAP2B, RPS27, USP36, PCDH1, BARX2

Decreased expression (100):
TP63, TMSB4X, PTMA, TMSB10, VIM, HSPA5, IMMP2L, RAD51B, SEMA3A, EHBP1, NPM1, FMNL2, DPYD, PARP14, EXOC4, CFAP299, STAT1, CADM2, DLG1, RIGI, DST, HNRNPA2B1, TNS3, SRGAP1, AHNAK,
PRELID2, DPH6, ZNF217, HSP90AB1, CD44, PTK2, KDM3A, ERRFI1, DDX60L, HNRNPH1, VCL, ZNF292, THSD4, PARD3, RNF213, CENPF, ADGRG6, ZMYND8, SEMA3C, GNGT1, LRPPRC, NUCKS1, LPP, DIAPH3, TAS2R14,
SRGN, NEK10, OGA, IFIT3, SYNE2, HDAC9, TRIO, IFIH1, SMC4, CANX, SMCHD1, GBE1, RBM39, APP, HNRNPU, NF1, CDK6, DENND1A, RBM25, H1-0, LARS1, YBX1, SMAD3, SPIDR, SP100,
COL5A2, TTC28, PSD3, BRWD1, SEPTIN7, CALM2, RSRC1, TRA2A, XPO1, RASSF8, YWHAE, STAG2, IL1RAPL1, PTPRJ, ARID4B, AP3B1, BABAM2, MATR3, ECE1, ANKRD11, ARL6IP1, ECT2, UACA, DYRK1A, ANLN
